# Genes Down-Regulated In Friedreich Ataxia iPSCs Expression Vs BG02 Cell Line GSE22651

Organism: Homo sapiens
Source: Enrichr library HDSigDB Human 2021
Set type: gene signatures collected for Huntington's disease research
Resource: https://www.hdinhd.org/

Genes (1661):
AAMDC AASS ABCC5 ABCG1 ABHD11 ABHD17B ABHD8 ABI2 ABRAXAS1 ACAA2 ACACB ACAD8 ACADVL ACAT1 ACBD7 ACOT4 ACP1 ACSL1 ACSM3 ACTA1 ACTC1 ACTL6B ACTN3 ACTR3B ACTR8
ACTRT3 ADAD2 ADAM10 ADAM17 ADCY1 ADH5 ADI1 ADK ADRA2A AEBP2 AFF1 AFMID AGMAT AGPAT5 AHR AIRE AK2 AK5 AKAP7 AKIRIN1 AKR1D1 ALDH1B1 ALDH4A1 ALDH6A1 ALG13
ALPL ALYREF AMD1 AMMECR1L AMZ2 ANAPC1 ANAPC16 ANAPC7 ANGPTL2 ANK3 ANKFY1 ANKLE1 ANKRD24 ANKRD33 ANKRD34B ANO1 ANO7 ANP32A ANP32CP AP1AR AP3M2 APOBEC3B APOBEC3D APOBEC3F APOBEC3G
APOBEC3H APOM APOO AQP11 ARF4 ARFGEF3 ARGLU1 ARHGAP22 ARHGAP45 ARID2 ARL14EP ARL16 ARL2 ARL4A ARL5A ARL5B ARL6IP6 ARMC10 ARMC8 ARMCX6 ARPP19 ARRDC3 ARSB ARSK ART3
ART5 ASAH1 ASB3 ASCC3 ASS1 ASTE1 ASTN2 ATE1 ATF1 ATF4 ATF5 ATG5 ATP1A2 ATP1B3 ATP2C1 ATP5F1E ATP5F1EP2 ATP5IF1 ATP5MK ATP5PB ATP6V0A4 ATP6V0B ATP6V0E2 ATP6V1C1 ATP6V1H
ATPAF1 ATRAID ATXN10 AUH AUTS2 B2M B3GNT2 B9D1 BAG4 BCAN BCCIP BCKDHA BCKDHB BCL10 BCL11A BCOR BEGAIN BEX1 BEX2 BEX3 BEX4 BICD1 BID BIK BLMH
BLOC1S5 BLVRB BMERB1 BMI1 BMP2K BMP4 BMP6 BMP7 BNIP3L BORCS5 BORCS7 BPTF BST2 BTBD1 BTBD17 BTBD7 BTBD9 BTN2A1 BTN2A2 BTN2A3P BTNL2 BUB1B BUB3 BZW1 CA11
CA12 CA4 CABP7 CACUL1 CACYBP CADPS2 CALB2 CALCA CALML4 CAMKV CAND2 CAPN1 CARS1 CARS2 CASD1 CASP6 CAT CBL CBR1 CBX1 CCDC102A CCDC91 CCN2 CCNB1 CCNC
CCNDBP1 CCNT2 CCR6 CCS CCT3 CCT6A CCZ1 CCZ1B CD200 CD24 CD247 CD2AP CD55 CD68 CD83 CDAN1 CDC16 CDC42SE2 CDCA7 CDK10 CDK2 CDKAL1 CDO1 CELF1 CELSR3
CEMIP2 CEND1 CENPH CENPU CEP152 CEP43 CEP57 CEPT1 CFAP300 CFAP69 CFAP91 CFDP1 CGB1 CGB2 CGB3 CGB5 CGB7 CGB8 CHAC2 CHCHD2 CHCHD2P9 CHCHD7 CHD6 CHGA CHML
CHP2 CHPT1 CHST13 CIART CIDEB CIRSR CISD2 CITED2 CKAP2 CKS2 CLASRP CLDN10 CLDN14 CLDN3 CLIC4 CLIP3 CLK1 CLOCK CLYBL CMTM7 CNBP CNMD CNOT11 CNOT7 CNOT8
CNOT9 CNTN1 COA5 COBL COCH COG5 COG8 COL13A1 COL16A1 COL9A1 COMMD3-BMI1 COMMD5 COPRS COPS8 COQ8A COX20 CPLANE1 CPM CPNE1 CPS1 CPSF1 CPSF6 CPT1C CRABP2 CRCP
CREB1 CREM CRIM1 CRIPTO CRIPTO3 CRK CRLF3 CRTAP CSDE1 CSF2RA CSNK1A1 CSNK1E CSNK2A1 CSNK2A3 CTBP2 CTDSPL2 CTHRC1 CTNNA2 CTNNB1 CTNS CTPS2 CTRL CTSC CTSF CTSL
CTSV CUL3 CUL4A CUTA CUZD1 CXCL12 CXCL16 CXCL5 CXCL6 CYB5A CYP27B1 CYP2F1 CYP2F2P CYRIB CYTL1 DACT3 DAPP1 DAZ1 DAZ2 DAZ3 DAZ4 DAZL DBNDD1 DBP DBR1
DCAF13 DCHS1 DCLK1 DCUN1D4 DDX20 DDX25 DDX28 DDX39B DDX47 DDX50 DDX6 DEAF1 DEDD2 DEGS1 DENND2B DEPDC1B DERL2 DEXI DHDH DHFR DHFR2 DHRS3 DHRS4 DHRS4L1 DHRS4L2
DHX37 DHX40 DIABLO DICER1 DIDO1 DISP1 DIXDC1 DKK3 DLG3 DLK2 DMAC2L DMAP1 DMKN DMTF1 DMXL1 DNAJA4 DNAJB12 DNAJB14 DNAJB6 DNAJC10 DNAJC17 DNAJC18 DNAJC2 DNAJC25 DNAJC25-GNG10
DNAJC28 DNMT3B DOC2A DOCK11 DOP1B DPH6 DPP7 DPY19L3 DRAXIN DRC11 DRC7 DTD2 DUT DYNLRB1 DYRK1A EAPP ECHDC2 ECHDC3 ECI1 ECI2 EDNRA EDNRB EEF1A2 EEF1G EFL1
EGFL6 EGLN3 EID2 EIF1AX EIF1AY EIF3A EIF3C EIF3CL EIF4G2 ELAVL3 ELOVL4 ELP5 EMD ENKD1 ENPP1 EPB41 EPB41L4B EPCAM EPGN EPHX3 ERBB2 ERCC1 ERF ERGIC1 ERMAP
ESD ETNK1 EVI5 EVI5L EWSR1 EXOC2 EXOSC10 EXOSC3 F11R FAF1 FAHD1 FAHD2A FAHD2B FAM111A FAM174A FAM177A1 FAM216A FAM219B FAM3B FAM53C FANCI FASTK FBH1 FBXL20 FBXO11
FBXO21 FBXO28 FBXO7 FBXW5 FCGBP FECH FEZ1 FGF12 FGF2 FGFR1OP2 FGFR2 FHL2 FILIP1 FIRRE FKBP1A FKBP1B FKBP1C FKBP3 FKBP4 FKTN FLT3 FN3KRP FNDC5 FNTA FRAT2
FSD1 FUBP1 FYN FZD7 FZD9 G3BP1 G3BP2 GABBR1 GABPB2 GABRE GAL3ST3 GALK2 GART GAS1 GATD1 GCK GCLC GCN1 GCSH GDPD2 GFM1 GGCT GGT1 GGT2P GGT3P
GGTLC1 GGTLC2 GGTLC3 GID4 GINM1 GINS4 GKAP1 GLT8D1 GLUD1 GLUD2 GNAI3 GNAS GNE GNG10 GNG7 GNPNAT1 GNPTAB GOLM1 GOLT1B GON4L GOPC GORAB GPALPP1 GPATCH4 GPBP1
GPBP1L1 GPC2 GPC3 GPR162 GPR19 GPR75-ASB3 GRHL3 GRIA3 GRM3 GRPR GSDME GSPT2 GSTCD GSTM1 GSTM2 GSTM5 GTF2H2 GTF2H2C GTF2H2C_2 GTF2I GTF3C6 GTPBP6 GTPBP8 H1-1 H2AC4
H2AC8 H2BC11 H2BC5 H4C1 H4C11 H4C12 H4C13 H4C14 H4C15 H4C16 H4C2 H4C3 H4C4 H4C5 H4C6 H4C8 H4C9 HACD4 HACE1 HAPLN3 HAT1 HAUS2 HAUS8 HCFC1R1 HDAC1
HDAC4 HDGFL3 HDHD2 HEBP1 HERPUD2 HES3 HESX1 HEXD HHEX HIKESHI HK2 HLA-DMB HLA-DOA HLTF HM13 HMBS HMG20B HMGN2 HMGN3 HMGXB3 HNRNPA0 HNRNPA1 HNRNPA1L2 HNRNPA1L3 HNRNPC
HNRNPCL1 HNRNPCL2 HNRNPCL4 HNRNPDL HNRNPH1 HNRNPH2 HNRNPK HOXA5 HOXD13 HP1BP3 HPDL HPF1 HPRT1 HPSE HS6ST2 HSP90AB1 HSP90AB3P HSPA4 HSPD1 HTR1D HTR2A HUS1B HYDIN IAH1 ICA1
ICA1L ICE2 ID1 ID3 ID4 IFI35 IFIH1 IFT122 IFT27 IFT52 IGFBP3 IGSF1 IGSF3 IL10 IL18 ILF3 IMPA1 ING2 ING3 ING4 ING5 INIP INPP5F INSYN1 INTS14
IP6K1 IQCB1 IRS2 ISCA1 ISG20 ISY1 ISY1-RAB43 JADE1 JAM2 JDP2 JMJD1C JPT1 JSRP1 KANSL1 KAT2A KATNAL2 KATNBL1 KBTBD7 KCMF1 KCNG3 KCNH6 KCNIP1 KCNJ14 KCNK10 KCNK12
KCNN2 KCNQ2 KEAP1 KHDC1 KHDC1L KIF1B KISS1R KIZ KLF15 KLF9 KLHDC2 KLHDC3 KLHL13 KMT5B KNSTRN KPNA2 KRT9 KRTDAP KY KYAT3 L1TD1 LACTB2 LAMP2 LANCL2 LARP1B
LAYN LDHB LEMD3 LENG1 LFNG LGALS8 LGR4 LHB LHPP LHX4 LILRA1 LILRA2 LILRA3 LILRA4 LILRA6 LILRB1 LILRB2 LILRB5 LIN52 LIN7C LMAN1 LMTK3 LOXL3 LPCAT1 LRAT
LRCH4 LRP11 LRP8 LRR1 LRRC14 LRRC57 LRRC61 LRRC8D LSM12 LSM6 LTA4H LTN1 LUC7L3 LYPLA1 LYRM7 MAD2L1BP MAEA MAFF MAGED2 MAGEH1 MAGOHB MAL2 MANBAL MAOA MAP2K6
MAPK1 MAPK3 MARVELD3 MAT2A MAT2B MATK MATN2 MATR3 MAX MBIP MBOAT2 MCCC2 MCL1 MCM7 MCM8 MCMDC2 MCRIP2 MCTS1 MDGA1 MDK MDM4 MED1 MED16 MED21 MED22
MED27 MEGF10 MEIS3 MEIS3P1 MEIS3P2 MEST METTL23 MFAP3 MFF MFGE8 MFN1 MGMT MIAT MIGA1 MIMS1 MIR17HG MIS18A MITF MKKS MLF1 MLKL MLLT10 MLPH MNS1 MOB1A
MOCS1 MORF4L1 MOXD1 MPDU1 MPHOSPH6 MPL MPPED2 MPST MPV17L MRE11 MREG MRFAP1 MRFAP1L1 MRM2 MRM3 MRPL16 MRPL30 MRPL38 MRPL42 MRPL44 MRPL55 MRPS16 MRPS18C MRPS34 MRPS7
MSANTD2 MSANTD3-TMEFF1 MSI2 MSTO1 MTA3 MTERF1 MTF2 MTHFS MTLN MTMR10 MTMR7 MTO1 MTRF1 MTURN MTX2 MUC1 MUC21 MX1 MX2 MXRA8 MYBPC2 MYCN MYLK MYO10 MYO1E
MYOZ1 MYRFL N4BP2 NAA25 NAA50 NAAA NACAD NADK2 NAE1 NAMPT NANS NAPRT NASP NCAPH NCBP2 NCBP2L NCCRP1 NDRG2 NDUFA10 NDUFB10 NDUFC2 NDUFC2-KCTD14 NDUFV3 NECAB1 NEDD8
NEFH NEO1 NET1 NFE2L3 NFX1 NGDN NGRN NIPA2 NIPBL NKAP NLGN3 NMD3 NME1-NME2 NME2 NME2P1 NMNAT2 NMT1 NOL10 NOP58 NPAS1 NPSR1 NPTX2 NPY5R NR2C1 NRCAM
NSMF NT5DC1 NUCB2 NUDCD2 NUDT10 NUDT11 NUDT16 NUDT9 NUP107 NUP210 NUP35 NUP50 NUP54 NUP62 NUSAP1 NXPH2 NXT2 OBI1 ODC1 OGFOD3 OLFM1 OLFM2 OMA1 OPCML ORC5
ORMDL1 OSBPL1A OSBPL9 OSGEPL1 OSGIN2 OTUB1 OTX2 OXCT1 OXCT2 P2RX2 P4HTM PABPC1 PABPC3 PACSIN2 PAH PAICS PAIP1 PAK1IP1 PANK1 PAOX PAPLN PARD6A PARD6B PARG PARN
PARPBP PARS2 PATE1 PAXBP1 PBK PBX2 PCBP4 PCDH8 PCDHA3 PCDHB11 PCDHB12 PCDHB15 PCDHB3 PCGF6 PCLAF PCNA PCOLCE2 PCYOX1L PDCD10 PDCD4 PDCD7 PDE6D PDE7A PDSS2 PEBP1
PEDS1 PEDS1-UBE2V1 PELI2 PER3 PERP PFDN5 PFKM PGAM1 PGAM4 PGAM5 PGAP2 PHF21A PHF23 PHF3 PHF5A PHF6 PHOSPHO2 PHPT1 PHYH PIAS2 PIGM PIGU PIGW PIM1 PIM2
PIP4K2B PKP4 PLA2G2D PLAA PLB1 PLCH1 PLCL2 PLD5 PLEKHA2 PLEKHA5 PLEKHF2 PLEKHN1 PLIN2 PLP1 PLPP2 PLPP3 PLPPR5 PMAIP1 PMEL PNCK PNMA3 PNMA8A PNPT1 PNRC2 POC1A
POGLUT1 POLE3 POLG2 POLR2J POLR2J2 POLR2J3 POLR2M POLR3G POLR3H PON3 POU5F1 POU5F1B PPAT PPIA PPM1B PPM1H PPM1N PPP1R12A PPP1R15B PPP1R16A PPP2R2B PPP2R3A PQBP1 PRDM14 PRDM4
PRDX2 PRDX3 PREX2 PRIM2 PRKAB1 PRKAR1A PRKCB PRKCZ PRKDC PRMT1 PROCA1 PROM2 PRORSD1P PRP4K PRPF38A PRPS1L1 PRPSAP2 PRR15L PRR36 PRRT2 PRRT3 PSAP PSEN1 PSMA1 PSMA4
PSMB8 PSMB9 PSMC3IP PSMC4 PSMC5 PSMD10 PSMD13 PSME1 PSMG3 PSPC1 PSPH PSRC1 PTBP2 PTCH1 PTP4A2 PTPRF PTRH2 PTRHD1 PWWP2A QSER1 QSOX2 QTRT1 QTRT2 R3HDM1 RAB21
RAB24 RAB28 RAB29 RAB40A RAB40AL RAB40B RAB5A RAB8B RABGAP1L RABGEF1 RABGGTB RAD21 RAD51 RAE1 RALGPS1 RAN RANBP2 RANGRF RASD2 RASGRP2 RBBP5 RBBP7 RBM12 RBM14 RBM14-RBM4
RBM15 RBM25 RBM26 RBM3 RBM4 RBM48 RBMX RBPJ RCC1 RCCD1 RDH14 REEP3 REPIN1 RESF1 REV1 RFC2 RFC4 RFXANK RFXAP RGN RHBDL3 RIC3 RIC8B RIF1 RILPL1
RIMS4 RIN1 RIOK1 RIOX1 RIOX2 RIPK3 RITA1 RLN1 RLN2 RMI2 RMP64 RNASET2 RND1 RNF125 RNF149 RNF167 RNF213 RNF34 RNF38 RNF8 RNPC3 RPA1 RPE RPEL1 RPL13A
RPL21 RPL3 RPL37A RPL37AP8 RPL39L RPL5 RPL7 RPL7A RPL7L1 RPN2 RPRML RPS15A RPS19 RPS23 RPS26 RPS26P11 RPS27 RPS27A RPS3A RPS6 RRM2 RRN3 RRN3P2 RRP7A RRP7BP
RSF1 RSL1D1 RSPH4A RTCA RTN4IP1 RUNDC3B RUSF1 RWDD3 RXRB S100A6 S100PBP SAR1A SASH1 SCAMP1 SCAP SCCPDH SCG3 SCG5 SCML2 SCNN1G SCRIB SCYL1 SDC1 SDHAF3 SDR39U1
SEC14L5 SEH1L SELENOP SELENOV SEMA3B SEMA6B SENP2 SEPTIN2 SEPTIN3 SERF1A SERF1B SERP1 SERPINF1 SET SETSIP SFR1 SGCB SGTB SH2D1A SH3GL2 SH3YL1 SHANK2 SHCBP1 SHD SHFL
SHMT1 SIGIRR SIK3 SIPA1L1 SIX5 SKA3 SKIL SKP2 SLAIN1 SLC12A8 SLC12A9 SLC15A3 SLC16A12 SLC16A14 SLC16A9 SLC25A26 SLC25A3 SLC25A43 SLC27A2 SLC2A14 SLC2A3 SLC30A3 SLC30A5 SLC35D3 SLC38A1
SLC38A4 SLC41A3 SLC44A2 SLC44A4 SLC4A5 SLC68A1 SLC6A9 SLC7A1 SLC7A6 SLF1 SLTM SMAD2 SMARCA5 SMC6 SMG8 SMIM20 SMIM7 SMIM8 SMN1 SMN2 SMPDL3B SNAP23 SNAPC1 SNAPC5 SNAPIN
SNCA SNCB SNIP1 SNORA62 SNRPD2 SNRPN SNTB1 SNURF SNW1 SNX6 SOCS5 SON SORBS1 SORD SP4 SPAG16 SPATA2L SPCS3 SPDYE4 SPG21 SPG7 SPHK2 SPNS1 SPTLC1 SPTSSB
SREK1IP1 SRI SRP9 SRRT SRSF1 SRSF10 SRSF11 SRSF3 SSPN SSR3 ST13 ST13P4 ST13P5 ST6GAL1 ST6GALNAC3 STAG2 STARD7 STOM STRIP2 STXBP6 SUGP2 SUGT1 SUMO2 SUV39H1 SVOPL
SYAP1 SYN3 SYNE4 SYT11 SYT13 TAC3 TACSTD2 TADA1 TAF1A TAF4B TAF6L TAF9 TAF9B TAFA4 TAP1 TAP2 TARBP2 TBCE TCAF2 TCAF2C TCAIM TCEA1 TCEAL8 TCERG1 TCF7L2
TCP1 TCP10L TCTN1 TDP2 TELO2 TERF1 TESC TEX30 TFAM TFDP2 TFG TGIF1 TGS1 THAP1 THUMPD2 THUMPD3 TIAL1 TIMCC TIMM22 TIMM23 TIMM23B TIMM8A TIMM8B TIMP2 TM2D1
TM2D3 TMBIM4 TMED1 TMED10 TMEFF1 TMEM114 TMEM134 TMEM145 TMEM150A TMEM156 TMEM158 TMEM167A TMEM216 TMEM254 TMEM267 TMEM35A TMEM38B TMEM41A TMEM44 TMEM47 TMEM63B TMEM64 TMEM67 TMEM80 TMPO
TMTC3 TMUB2 TNFSF11 TNFSF14 TNNC2 TNNI3 TNNT1 TOB2 TOE1 TOGARAM1 TOMM5 TOP1MT TOX TPTEP2-CSNK1E TRAPPC13 TRAPPC2 TRAPPC6B TRIM23 TRIM24 TRIM43 TRIM43B TRIM49 TRIM49B TRIM49C TRIM49D1
TRIM49D2 TRIM51 TRIM51G TRIM64 TRIM64B TRIM64C TRIM77 TRIR TRMT112 TRMT2B TRMT5 TRNP1 TRNT1 TRPM3 TRUB1 TRUB2 TSACC TSC1 TSC22D1 TSEN15 TSNAX TSPAN2 TSPAN3 TSPAN31 TSPAN33
TSPAN4 TSPAN7 TSPYL5 TSTD2 TTC16 TTC27 TTC32 TTC38 TTN TTYH1 TUBB4A TUBD1 TUBG1 TUSC1 TWF1 TXLNG TXNIP TXNL1 TXNRD2 TYW2 U2AF1 UBA2 UBA3 UBA5 UBAC2
UBE2C UBE2D3 UBE2G1 UBE2J2 UBE2K UBE2L6 UBE2T UBE2Z UBE4B UBFD1 UBIAD1 UBR5 UBXN8 UCMA UGP2 UNG UNK UPF2 UROS USP1 USP10 USP18 USP26 USP28 USP32
USP41P USP44 USP46 USP6 USP9X USPL1 UTP14A UTP14C UTP23 VAMP4 VASN VAT1L VCPKMT VKORC1 VPS13A VPS35 VPS41 VTI1B WARS2 WASHC4 WDFY1 WDR11 WDR19 WDR20 WDR3
WDR33 WDR41 WDR45 WDR48 WDR87 WDR89 WFDC10A WFDC10B WFIKKN1 WIPF3 WTAP XPO4 XPOT XRCC5 YAF2 YBX1 YBX2 YIF1A YTHDC1 YWHAE YWHAG YWHAZ YY1 YY1AP1 ZBED5
ZBTB2 ZBTB3 ZBTB44 ZC3H14 ZC3H8 ZDHHC13 ZDHHC23 ZFAND6 ZFP36L2 ZFP42 ZFR2 ZFTA ZIC5 ZMYM2 ZMYM5 ZNF107 ZNF121 ZNF136 ZNF174 ZNF208 ZNF22 ZNF248 ZNF266 ZNF274 ZNF280D
ZNF296 ZNF3 ZNF358 ZNF454 ZNF471 ZNF486 ZNF506 ZNF512B ZNF521 ZNF532 ZNF561 ZNF562 ZNF585A ZNF585B ZNF652 ZNF667 ZNF670 ZNF679 ZNF722 ZNF729 ZNF735 ZNF786 ZNF830 ZNF880 ZNF91
ZNF99 ZNHIT3 ZNRF2 ZP3 ZRANB2 ZSCAN10 ZSCAN26 ZSWIM1 ZSWIM9 ZWILCH ZWINT

Study: GSE22651
